Organism: Homo sapiens
Source: Harmonizome dataset PerturbAtlas Signatures of Differentially Expressed Genes for Gene Perturbations
Set type: gene perturbation
Association: gene-gene perturbation associations by differential expression of gene A following perturbation of gene B
Measurement: gene expression by RNA-seq

Increased expression (1):
- HSP90AA1 (heat shock protein 90 alpha family class A member 1)

Decreased expression (1):
H4C9

Gene set: Perturb_10204_KO_LZTR1_SRP157890
KO perturbation targeting LZTR1 in KBM-7(Chronic myeloid leukemia) cell line (Study accession: SRP157890) (PerturbAtlas)
